6hr indomethacin
Rattus norvegicus, Enrichr library TG GATES 2020

Set type: genes differentially expressed in rat or human cells and tissues after a compound
Resource: https://toxico.nibiohn.go.jp/english/

Genes (168):
Agl, Akap5, Alg2, Anks4b, Arhgap6, Atxn7l1, Azin1, Bag3, Bcar3, Bcl3, Bet1l, Bfar, Birc2, Btg2, Capn5, Cav2, Ccdc86, Ccl26, Ccng2, Ccnyl1, Cdkn3, Cebpe, Cflar, Chd1l, Cidec,
Cldn10, Cmc1, Coq10b, Cryz, Cstpp1, Ctdspl, Cxcl1, Cyp26b1, Ddit4, Dyrk2, Edc3, Edrf1, Lbp, Eif1a, Elovl6, Etl4, Fam117a, Flvcr2, Fyco1, Fzd4, Gadd45a, Gadd45g, Galnt2, Gfap, Gnat1,
Gpam, Grem2, Gtpbp4, Hdip1, Hexim1, Hsd17b7, Hspa14, Icam1, Id4, Ifit3, Il13ra2, Il1r1, Il1rn, Inhba, Inhbb, Inpp5f, Irf6, Irs3, Isg20, Itga6, Itgav, Jcad, Kank2, Klf6, Larp4b,
Lcn2, LOC102546572, LOC102547700, Lurap1l, Lyst, Mak16, Map7d1, Mcl1, Mecom, Med7, Meis2, Mitd1, Msmo1, Myd88, Nampt, Ncdn, Nek6, Nfe2, Nherf1, Nifk, Nip7, Orm1, Paip1, Pak1ip1, Pank3,
Pclaf, Pdcd4, Pkib, Plekhg3, Plrg1, Plscr1, Popdc2, Ppfibp2, Ppp1r3b, Prdm4, Prune2, Pvr, Rad17, Raph1, Rbm47, Rbm48, Rcan2, Rfx7, Rhob, Rin2, Riox1, Rnf152, Rras2, Rreb1, Rrp8,
Rrs1, Sbno2, Serpinb9, Sesn1, Shf, Shq1, Snx10, Sox4, Spast, Spc25, St3gal1, Stat3, Stfa2l2, Stx17, Tbc1d8, Tceal1, Tcf7l2, Tet3, Tfpt, Tifa, Timp3, Tlr4, Tmcc3, Tnfaip3, Tnfrsf1a,
Tppp, Trmt61a, Tubb6, Ube2c, Ube2g2, Upp1, Wfdc21, Whamm, Zbtb20, Zbtb38, Zfhx3, Zfp12, Zfp612, Zfyve1, Zhx2, Zmym5, ZNF436, Znrf1
